Organism: Homo sapiens
Source: Enrichr library Diabetes Perturbations GEO 2022
Set type: genes differentially expressed in disease samples or models against controls
Resource: https://appyters.maayanlab.cloud/#/Gene_Expression_T2D_Signatures

Down-regulated or lower (171):
ADAM8, AIF1, ALDH1B1, ANPEP, APOBEC1, ATF3, ATP6V0D2, BASP1, C3AR1, CARD11, CASP4, CBR3, CCL3, CCL4, CCL5, CCL7, CCR7, CD163L1, CD180, CD200R1, CD300A, CD300C, CD300E, CD300LF, CD44,
CD5L, CD68, CDCA7L, CFB, CLDN23, CLEC12A, CLEC4D, CLEC7A, CMPK2, CPXM1, CSF2RB, CTLA4, CTSS, CXCL1, CXCL10, CXCL2, CYBA, DNMT3L, DPEP2, EPN3, F7, FAM110C, FCER1G, FLT3, FOSL1,
FPR1, GALNT6, GDF15, GDF3, GDNF, GLYAT, GPNMB, GPR141, GPR33, GSTA1, GZMA, GZMB, GZMK, HAPLN3, HCK, HK3, HPSE, HPX, IFI44, IFIT1, IFIT2, IFIT3, IL10, IL10RA, IL12B,
IL1RN, IL23A, IL7R, IRF5, IRF7, ISG15, ITIH4, KCNE4, KLK1, KLRD1, KLRG1, KLRK1, LAD1, LAPTM5, LAT2, LCP1, LGALS3, LRP8, LST1, LY9, MAB21L3, MAP7D2, MCOLN2, MEFV, MMP12,
MMP13, MNDA, MPEG1, MS4A14, MS4A7, MX1, MX2, MYC, MYCBPAP, MYO1F, NECTIN4, NKG7, OAS2, OAS3, OLR1, ORM2, PDCD1, PIK3AP1, PIK3R5, PLAC8, PLSCR2, PRR32, PRRX1, PTAFR, PTX3,
PYHIN1, RASEF, RGS1, RGS16, RHOV, RNASE6, RSAD2, RTP4, S100G, SACK1F, SAMD3, SCIMP, SDC1, SELP, SEMA4D, SERPINE1, SLAMF7, SLAMF8, SLC11A1, SLC15A3, SLC37A2, SLC7A11, SOAT1, SOCS1, SP140,
SPI1, SPP1, SPRR1A, SPTLC3, SRXN1, STAC2, STEAP1, STX11, TLR9, TM4SF19, TMEM26, TNFAIP2, TREM2, TREML2, TUBA1C, TYROBP, UBD, UGT1A1, USP18, VSIG8, ZBP1

Set: GSE127251 Ucp1-KO CDiet 30C Mm InterscaBAT
Study: GSE127251
